GSE242367 1 V 0 SORAFENIB HUMAN
Homo sapiens, Enrichr library RummaGEO DrugPerturbations 2025

Study: GSE242367
Set type: genes differentially expressed after treatment with a drug or compound
Resource: https://rummageo.com/

Up-regulated or higher (1300):
A4GALT, ABCB1, ABCC3, ABHD15, ABI3BP, ABLIM3, ABTB3, ACAD11, ACBD4, ACE2, ACKR3, ACO1, ACOX3, ACSF2, ACSM2A, ACSM2B, ACSM3, ACSM5, ACSS1, ACTA2, ACVRL1, ADA, ADAM15, ADAM28, ADAMTS10,
ADAMTS15, ADAMTS7, ADAP2, ADD2, ADGRB2, ADGRG1, ADGRG2, ADM, ADORA1, ADORA2A, ADPGK, AFAP1L1, AFAP1L2, AFM, AFMID, AGBL3, AGFG2, AGXT, AHCYL1, AIF1L, AIG1, AJAP1, AJUBA, AKR1B1, AKR1C1,
AKR1C2, AKR1C3, AKTIP, ALCAM, ALDH18A1, ALDH1A1, ALDH1B1, ALDH1L1, ALDH2, ALDH7A1, ALDOC, ALPK2, AMFR, AMPD2, ANKRD13B, ANKRD29, ANKS6, ANO10, ANO4, ANO9, ANXA13, ANXA4, ANXA6, AOPEP, AP1G2,
APBB1IP, APLP1, APLP2, APMAP, APOBEC3C, APOBEC3G, APOL1, APOL2, APP, ARFGAP3, ARG2, ARHGAP42, ARHGAP6, ARHGEF10L, ARHGEF25, ARHGEF35, ARHGEF37, ARHGEF5, ARL14EPL, ARL2BP, ARL4C, ARMCX2, ARPC5, ARRB1, ARRDC4,
ARSA, ARSD, ARSL, ASAH1, ASB13, ASIC1, ASPHD2, ASTN1, ATG16L2, ATL1, ATP1A4, ATP1B1, ATP6AP2, ATP6V0A1, ATP6V0A4, ATP8A1, ATP8A2, ATP8B3, ATXN10, B3GALNT1, B4GALNT2, B4GALNT4, B4GALT1, B4GALT4, B4GAT1,
BACE2, BAMBI, BBS2, BCAM, BCHE, BCKDK, BCL6, BCO1, BDKRB2, BEND7, BHLHE40, BHLHE41, BHMT2, BICC1, BID, BIN1, BLCAP, BMP2, BMP4, BMP8B, BNIP3, BRINP1, BRINP2, BRSK1, BST2,
BTBD17, BTG1, BTG2, BTN3A2, C11orf52, C11orf86, C1orf115, C1orf116, C1orf198, C1orf21, C1QL4, C1R, C1RL, C1S, C2CD2, C3, C5orf15, C5orf46, C6orf132, CA12, CA2, CA9, CABLES2, CACNA1D, CADM1,
CADM4, CALM3, CAMK2N1, CAMKK1, CAMLG, CAPN12, CAPN5, CARHSP1, CASK, CASP1, CASP10, CASP14, CASP7, CASTOR1, CASTOR2, CAV1, CAV2, CAVIN2, CBR4, CCBE1, CCDC120, CCDC127, CCDC149, CCDC198, CCDC40,
CCDC80, CCDC92, CCL2, CCL20, CCM2L, CCN5, CCNY, CCR6, CD177, CD200, CD24, CD34, CD36, CD40, CD74, CD99, CD99L2, CDH17, CDH2, CDH6, CDK16, CDK18, CDR2, CDR2L, CDS2,
CEP112, CERS2, CES2, CES3, CFAP221, CFB, CFH, CFI, CGNL1, CHEK2, CHRFAM7A, CHST9, CITED2, CKAP4, CLCC1, CLCNKA, CLDN4, CLDND1, CLSTN1, CLSTN2, CLTRN, CLU, CLYBL, CMBL, CMIP,
CMPK2, CNDP2, CNN3, CNPY4, CNTN6, COG2, COL18A1, COL1A1, COL4A2, COL5A2, COL7A1, COL8A1, COLGALT1, COPB1, COPB2, CP, CPLX4, CPNE1, CPPED1, CPQ, CPXM2, CRADD, CREB5, CREG1, CRISPLD2,
CRYL1, CRYM, CRYZ, CSF1, CSGALNACT1, CTAGE8, CTBP2, CTPS2, CTSB, CTSC, CTSD, CTSS, CTSZ, CUX1, CX3CL1, CXCL1, CXCL16, CXCL5, CXCL8, CXCR4, CXXC1, CXXC5, CYB561A3, CYB5A, CYB5D2,
CYFIP2, CYP11A1, CYP2C9, CYP3A5, CYREN, CYTIP, DAB2, DACT3, DAPK1, DAW1, DCAF6, DCAF8L2, DCDC2, DCUN1D3, DDAH1, DDIT4, DDIT4L, DDOST, DDX18, DDX19B, DEGS1, DENND10, DENND1C, DENND2B, DENND5A,
DEPTOR, DHCR24, DHRS13, DHRS3, DHX32, DHX58, DIP2C, DIPK1A, DIRAS2, DMGDH, DMTN, DNAJB6, DNAJC22, DNASE1L1, DNASE2, DNER, DNM1, DNMT3B, DNMT3L, DNPEP, DOC2A, DOC2B, DOK4, DOK7, DPP4,
DPYSL2, DRAM1, DTX4, DUSP10, DUSP12, DUSP16, DYNC2I1, DYNLT3, DYSF, DZIP1, ECE1, ECHDC3, EDEM2, EDIL3, EDN1, EDN2, EDNRB, EFEMP1, EFNA5, EGF, EGFL7, EGLN3, EHBP1, EHD2, EIF1AY,
EIF4E3, ELF3, EMP2, ENDOD1, ENG, ENO2, ENO3, ENPEP, ENPP4, EPB41L1, EPB41L3, EPDR1, EPHA4, EPHB2, EPHX1, EPS8L2, EPSTI1, ERBB2, ERBB3, ERGIC1, ERICH5, ETV6, EVA1A, EVPL, EXT2,
F11R, F3, FADD, FADS2, FAM107B, FAM114A1, FAM13A, FAM149A, FAM174B, FAM20C, FAM229A, FAM234A, FAM53B, FARP1, FBH1, FBLN7, FBXO17, FBXO25, FBXO44, FCAMR, FGA, FGB, FGFR2, FGG, FIBCD1,
FILIP1L, FKBP10, FKBP7, FKBP9, FLRT3, FMNL3, FMOD, FOXA2, FOXL1, FRMD4A, FRMD4B, FSTL1, FSTL3, FTO, FUCA1, FXYD1, FXYD2, FYCO1, FZD1, FZD4, FZR1, GABARAPL1, GAL3ST1, GALM, GALNT11,
GALNT12, GALNT14, GALNT5, GATA2, GATM, GBA1, GBE1, GBP2, GCNT3, GFRA1, GGCX, GGT1, GINM1, GJB2, GLB1, GLDC, GLIPR1, GLIS3, GLS2, GLUL, GLYAT, GNAI1, GNAZ, GOLM1, GORASP2,
GPC4, GPNMB, GPR143, GPR153, GPR161, GPR173, GPR180, GPRC5A, GPRC5B, GPRC5C, GPRIN2, GPX7, GRAMD1A, GRAMD2B, GRAMD4, GRB10, GRB14, GRB7, GRID1, GSTA2, GSTM2, GSTM4, GSTT1, GSTT2B, GYPC,
GYS1, H3-7, H3C7, HDAC11, HDAC6, HDLBP, HES2, HEXA, HGSNAT, HHLA2, HIBADH, HILPDA, HKDC1, HLA-DMB, HLA-E, HLA-F, HLA-G, HLX, HNF1B, HOGA1, HOXA3, HOXA5, HOXA9, HPGD, HPS3,
HS3ST1, HSD3B7, HSPB8, HTATIP2, IAPP, ICAM1, ICMT, ID2, IDH2, IER5, IFI30, IFI44L, IFI6, IFITM1, IFT140, IGFBP3, IGFBP4, IGFBP5, IGFBP7, IKBIP, IL10RA, IL12A, IL15, IL1A, IL1R2,
IL3RA, IMPA2, INAVA, INHBE, INSR, IQCJ-SCHIP1, IRF5, IRF9, IRS2, IRX3, IRX5, ITFG1, ITGA1, ITGAL, ITGB5, ITIH5, ITM2B, IVNS1ABP, JADE1, JCAD, JPH2, JUP, KAZN, KBTBD11, KCNE4,
KCNIP3, KCNJ16, KCNK1, KCNK2, KCNK3, KCNS3, KCTD3, KDELR1, KDELR3, KDM1A, KDM5D, KIAA0040, KIAA0513, KIAA0930, KIAA1191, KIF12, KIF20B, KIF2A, KIRREL3, KLF8, KLHDC2, KLHDC7A, KLHL22, KNDC1, KNOP1,
KRABD3, KREMEN1, KRT25, KRT80, KRT81, KRTAP5-1, KYAT1, L1CAM, LAMB1, LAMP1, LAMP2, LAMP5, LAPTM4A, LARGE1, LCN2, LDAF1, LDHA, LDOC1, LEPROT, LGALS3BP, LGALS8, LGALS9, LIF, LIMCH1, LIPC,
LIPH, LITAF, LMNB2, LMO4, LOX, LOXL2, LPAR4, LPCAT1, LPCAT2, LPCAT3, LPIN3, LRRC41, LRRC61, LTBR, LURAP1L, LXN, LY6E, LYRM9, LZTS1, LZTS3, MAF, MAGEC2, MAGED1, MAGED4, MAL2,
MALL, MAMDC2, MAMLD1, MANBA, MAOB, MAP10, MAP1LC3C, MAP7D2, MAPK9, MAPKAPK2, MAPRE3, MARCKS, MASP1, MATN2, MATN3, MBOAT7, MC4R, MCCC1, MCU, MDGA1, MED25, MEIS3, MFGE8, MFSD2A, MFSD8,
MGLL, MGST1, MICOS10-NBL1, MICU1, MID1IP1, MITF, MLEC, MLLT11, MLXIPL, MMACHC, MMD, MMP14, MMP15, MMP24, MOB3A, MOGS, MORC4, MOV10, MOXD1, MPG, MPP3, MPST, MPZL1, MPZL2, MRAS,
MRPS6, MSMO1, MSR1, MT1F, MTARC1, MTARC2, MTUS1, MUC13, MX1, MX2, MXI1, MXRA7, MXRA8, MYADM, MYCBP2, MYD88, MYEOV, MYH13, MYO18A, MYO1D, MYO3A, MYO7A, MYRF, MYRFL, NAA11,
NAGA, NAGLU, NAPB, NARS2, NAT9, NCAM1, NCSTN, NDRG1, NDRG3, NDRG4, NECTIN1, NECTIN2, NEDD9, NEFL, NEK6, NETO2, NEURL1B, NEXN, NF2, NFIL3, NHERF1, NHERF4, NHSL3, NIPAL3, NIPSNAP1,
NLGN4Y, NLRC5, NME5, NMT2, NOG, NOMO1, NOMO2, NPAS2, NPBWR1, NPEPL1, NPIPA2, NPPC, NPRL3, NPTXR, NR1H4, NR2F1, NR5A2, NREP, NRP2, NRSN2, NRXN3, NTPCR, NUB1, NUCB1, NXN,
NXPH4, NYX, OAF, OAS1, OAS2, OAT, OBSL1, OGFRL1, OLFML2B, OLIG3, OPN3, OR11A1, OR2I1, OR51B5, OSBPL2, OTULINL, P2RX4, P2RY6, P3H1, P3H2, P3H4, P4HA1, P4HA2, P4HB, P4HTM,
PACC1, PACS1, PADI3, PAH, PALLD, PAPSS2, PAQR8, PARD3, PARD6B, PARP12, PARP9, PAX2, PAX8, PBX1, PCCA, PCDH1, PCDHB16, PCTP, PDE4A, PDE4DIP, PDE7B, PDE9A, PDGFB, PDGFC, PDIA4,
PDIA5, PDK3, PDLIM1, PDXDC1, PDXK, PDZD7, PDZK1, PDZK1IP1, PELI3, PFKFB3, PFKFB4, PFKL, PFKP, PGBD5, PGK1, PGM1, PHF21A, PHKA2, PIANP, PIGS, PIGT, PIGZ, PIK3IP1, PIK3R5, PINK1,
PISD, PITRM1, PKDCC, PLA2G15, PLCXD1, PLIN2, PLK2, PLLP, PLOD1, PLOD2, PLPP1, PLPP3, PLPP4, PLPP7, PLPPR3, PLSCR1, PLXNA2, PLXNB1, PLXNB2, PLXND1, PM20D1, PMEPA1, PMM1, PMP22, PNKD,
POFUT2, POGLUT2, POLR1F, PON2, PORCN, POU2AF3, POU5F1, PPCS, PPME1, PPP1R3C, PPP2R2B, PPP3CB, PRCP, PRDX2, PRDX3, PRKAA2, PRKAG2, PROC, PRODH2, PRPS2, PRR5-ARHGAP8, PRRG4, PRSS23, PSG3, PSG8,
PTER, PTGER2, PTGFR, PTGFRN, PTGR1, PTGS1, PTGS2, PTH2R, PTHLH, PTPN6, PTPRM, PTPRU, PTTG1IP, PVR, PYGL, QPCT, QRFPR, QSOX1, RAB11FIP1, RAB17, RAB18, RAB1A, RAB20, RAB26, RAB37,
RAB40A, RAB42, RAB6B, RAB9A, RADX, RAP1GAP, RARRES1, RARRES2, RASAL1, RASD2, RASL11A, RASSF2, RASSF4, RASSF7, RBBP7, RBFOX3, RBM47, RBM6, RBPMS, RCAN1, RCAN2, RDH10, RERG, RETREG1, RETREG3,
RFTN1, RGL3, RGS9BP, RHBDF1, RHBDL2, RHEX, RHOB, RHOU, RILPL1, RIMS1, RIN2, RIN3, RIPOR3, RND2, RND3, RNF112, RNF114, RNF128, RNF13, RNF149, RNF150, RNF157, RNF185, RNPEP, ROPN1L,
RPH3AL, RPN2, RPS6KA1, RPS6KA2, RPS6KL1, RRAS2, RRBP1, RSU1, RTKN, RTN4RL1, RTN4RL2, RXRA, SAA2, SAMD14, SARAF, SBDS, SC5D, SCAMP5, SCARA3, SCARB1, SCARB2, SCGB1D1, SCIN, SCN1B, SCNN1A,
SDC2, SDC3, SDC4, SDHA, SDR42E1, SEC14L2, SEC14L6, SELENBP1, SELENON, SEMA3B, SEMA3F, SEMA4B, SEMA4D, SEMA4G, SEMA5A, SEMA5B, SEMA6A, SEMA6B, SEMA7A, SERINC2, SERINC3, SERPINA5, SERPINB1, SERPINB4, SERPINF2,
SERPING1, SEZ6L2, SFRP2, SFRP4, SFTPA2, SFXN2, SGCB, SGCE, SGIP1, SGK3, SH3BGRL, SHISA9, SHMT1, SHROOM2, SIAE, SIRPA, SLAMF7, SLC12A7, SLC12A8, SLC15A4, SLC16A7, SLC17A2, SLC1A1, SLC1A4, SLC1A6,
SLC22A3, SLC22A5, SLC25A23, SLC25A30, SLC28A1, SLC29A4, SLC2A1, SLC2A5, SLC35A2, SLC35B2, SLC35F3, SLC35F6, SLC37A1, SLC37A3, SLC37A4, SLC38A1, SLC39A1, SLC39A11, SLC3A1, SLC43A3, SLC44A2, SLC44A3, SLC45A1, SLC45A3, SLC4A3,
SLC52A3, SLC6A12, SLC6A13, SLC6A3, SLC6A6, SLC6A8, SLC7A7, SLC8B1, SLC9A8, SLC9D1, SLCO1B3, SLCO2B1, SLCO3A1, SLCO4A1, SLFN11, SLITRK2, SLITRK4, SMAD3, SMARCA1, SMIM10L2B, SMIM14, SMIM3, SMOX, SMTNL2, SND1,
SNN, SNRPN, SNX33, SOD2, SORBS1, SORBS2, SORT1, SOX4, SP100, SP8, SPACA6, SPAG17, SPARC, SPATA18, SPATA20, SPATS2L, SPINT1, SPNS2, SPTLC2, SPTLC3, SRC, SRD5A1, SRPX2, SSC4D, SSC5D,
SSH3, SSPN, SSX1, ST3GAL1, ST3GAL5, STAT1, STAT6, STAU1, STING1, STK17A, STK32B, STK39, STON2, STX3, STX6, SUCLG2, SUFU, SULF2, SUMF1, SUN2, SV2A, SYAP1, SYK, SYNGR1, SYNPO,
SYT12, SYT13, SYTL2, SYTL3, TAC4, TAGLN3, TBC1D25, TBC1D3L, TBC1D8, TBL1X, TBL1XR1, TBXAS1, TCTN1, TDRD7, TDRP, TEAD2, TFDP2, TFE3, TGFA, TGFBI, TGM5, THNSL2, THPO, THRA, TINAGL1,
TIRAP, TLCD4, TLE4, TLL1, TM2D2, TM2D3, TM4SF4, TM7SF3, TM9SF1, TM9SF4, TMCC2, TMED4, TMEM109, TMEM120A, TMEM139, TMEM140, TMEM165, TMEM167B, TMEM183A, TMEM185A, TMEM191B, TMEM196, TMEM214, TMEM230, TMEM243,
TMEM37, TMEM41B, TMEM45A, TMEM47, TMEM62, TMEM63A, TMEM80, TMEM9, TMEM92, TMEM98, TMT1A, TMT1B, TNFAIP1, TNFAIP2, TNFAIP6, TNFRSF11B, TNFRSF19, TNFSF10, TNFSF12, TNFSF13, TNFSF9, TOX4, TP53INP2, TPBG, TPD52L1,
TPM1, TPST2, TRAF3IP2, TRIM22, TRIM5, TRIM55, TRIOBP, TRPM4, TSC22D1, TSC22D3, TSHZ2, TSPAN12, TSPAN13, TSPAN14, TSPAN2, TSPAN3, TSPAN33, TSPAN9, TTC13, TTC39A, TTF2, TUBA4A, TUBB4A, TXNDC15, TXNIP,
TXNRD3, UACA, UBA7, UBE2E1, UBE2H, UBE2L6, UBL4A, UGT1A6, UGT1A9, UGT3A2, USB1, USH1C, UTY, UXS1, VAPB, VAT1, VAV3, VCAM1, VEGFA, VNN2, VSIG1, VSTM4, VTCN1, WDR45B, WDR72,
WDR91, WNT2B, WWC3, XAF1, XPC, XPNPEP1, YPEL5, ZBTB18, ZBTB22, ZBTB44, ZBTB7C, ZDHHC1, ZDHHC24, ZDHHC7, ZDHHC9, ZHX2, ZMAT4, ZNF185, ZNF350, ZNF395, ZNF425, ZNF513, ZNF584, ZNF652, ZNF785

Down-regulated or lower (1205):
PPP1R8, NR2E1, PNO1, RHOXF2B, EFNB2, UBE2D3, PMAIP1, MCIDAS, STRBP, ELOA, SLC71A2, PPHLN1, UQCRH, UBQLN1, NGEF, ZMAT1, HOXC6, STEAP1, POLR3G, WLS, FAM131A, ATMIN, PAQR5, PNLIPRP3, TAF3,
BARX2, KIAA0586, EEF1A2, PPP2R3C, ZIK1, MED26, ZNF583, ACYP2, NOP16, INAFM2, ITGB4, CCDC86, H3C7, RGCC, CHRAC1, NIP7, DHFR, NUDCD1, ACTN2, PCDH7, GRPEL1, DGLUCY, ADGRE5, ATP6V1C1, FGF13,
CT45A1, PHC1, RAP1B, CAPRIN2, NAV3, SYNJ2BP, COL16A1, SLIT2, C1orf216, MIMS1, CENPO, TBC1D3D, KCNB2, NOL6, SUPT3H, NEMP1, FAM184A, GFM2, ANTXR2, XAGE1A, COX19, SH2D2A, IRAK4, GAS6, APLN,
PSMD5, DCAF16, SPRY2, ETV5, MYC, NTSR1, USP21, WTIP, C9orf40, NECAB1, RUBCN, LOC102724560, LTBP1, GATA3, RASGEF1C, MTHFD1, PRRX1, CLASP2, CEBPG, MLF1, PLTP, ZC3H14, TRIM26, H2AC11, GUF1,
NSD1, DPPA2, KCNH4, RAD51, KLF4, PNMA8A, CLIP4, RPL9, STX1A, FBXO5, PAWR, WARS1, SPESP1, PTDSS1, UBA2, PA2G4, IFIT3, CLVS2, PWWP2A, HHEX, C9orf78, NIF3L1, ZNF268, OASL, GTPBP8,
SLMAP, C11orf87, NRDE2, RTN1, ZDBF2, PSAT1, CCNA2, MC1R, EPHX4, PCGF6, PRAME, CCNA1, CIMIP6, GAGE12F, CYBRD1, SCGB2B2, DOLK, MDC1, MRPS30, RIBC2, PURB, DCAF4, VPS33A, ZNF257, EIF4B,
AGO3, ZNF331, PHF14, NCBP1, THNSL1, B4GALT6, SLC7A2, UTP23, ALDH3A2, PYGO1, CD9, TCP1, KIAA0319, CEP89, SNAP91, FAM111B, MKRN3, SH2B3, NCOA7, DYNLL2, RBM5, MEIOC, ASAH2B, GPR158, PRPF4,
VAX1, CHRNB1, ERCC3, HAUS3, SGK3, RNMT, TSPYL4, KLF10, ZDHHC15, MAPKAP1, ATF5, POMT2, CHMP1B, TMEM185B, DENND6A, TIAM1, KIF4A, ZNF527, TRPV2, CHCHD10, EMB, WASHC2C, CT45A10, GARS1, MYL4,
RCL1, PRIM2, DROSHA, SCG5, HDGFL3, PLEKHO2, KCNK13, PTPN2, TAF9B, RBM27, CXXC4, ENTREP2, BRD8, IDNK, PABPC4, GOLGA8B, XDH, EIF2S1, CA13, CCDC169-SOHLH2, POPDC1, CSAG1, C13orf46, RCOR1, PRPF3,
RFWD3, LRRC58, VIPR1, SLC35G1, TBC1D14, MMP16, CALM1, MAPRE2, YY1, PLAC8, PACRGL, KPNB1, HMGA1, TXLNA, CDKAL1, SOCS2, BEX4, WDR75, TTK, PCYOX1L, SUN3, CPM, MSH3, BRD2, AXL,
POLR3A, H2AC6, CDC5L, FAM111A, RIOK3, ADTRP, ARHGEF26, CCNL1, ZNF568, CD55, ISCA1, TAC1, UAP1, RIPK1, UTP20, LRIG1, MPP2, PIP4P2, MAGEA3, ALAS1, CYCS, PRMT5, CCDC97, JMY, MYH16,
DLX1, HEATR6, E2F5, DDX39B, ZFYVE26, TRAF3, RNF145, TMEM14B, TRIML1, CHAF1A, MRPS27, TAF7, HYDIN, CPEB1, ZNF732, TEP1, ZCCHC8, KCNH5, ZBTB2, KCNH8, AARS2, B3GALT1, RBM3, PI16, ZNF585A,
SERPINE1, S1PR1, PABIR1, BRF2, PRR3, CFAP298-TCP10L, TOE1, GAGE1, IGF2BP1, SMAGP, ZNF302, ACTRT3, CALML6, TWIST2, ILF3, SLC38A7, YWHAQ, IRAK2, TMED8, ZNF426, GTF2H4, ITGA6, MCM3, CALCOCO1, GRIK5,
LETM2, NCAPG, PODXL, TCF24, FBN2, ANPEP, YBX2, NAT10, ZNF12, ADAM21, POLR2D, EMP1, HNRNPL, GLE1, DNMBP, CDC6, TRUB2, KRR1, MAGEA4, ABHD3, PLAAT1, CDCA4, XPOT, PAK1IP1, HSPA5,
CPVL, MCOLN2, AP1AR, TRMO, DPP9, MRFAP1L1, CFAP70, CFAP57, SYT1, GTSF1, UBIAD1, COCH, MAX, SRSF5, FBLIM1, CDKN2B, DBR1, MBOAT1, CCDC15, EPG5, TPTE, ARL14EP, TENT2, RPP40, NFX1,
AREL1, STK26, PLBD1, SERPINB8, M6PR, ATXN3, MCM4, GPATCH1, EDNRA, CNOT9, GLYCTK, SAMD12, CRK, MARCHF4, RNF216, YARS1, MSRA, GPR63, GEMIN5, CEBPZ, COLEC11, ASNS, WBP11, ZIC1, GTPBP10,
ICA1, COX10, RNF138, MAP1B, MOK, CACNG8, FAM241A, RFC3, OTUD6B, DHX38, GAREM2, ZNF181, TGFB1I1, SRSF8, CDCA7, SYNJ2, RUNX1, NOL7, PTGR3, ITPRID2, SOBP, BYSL, E2F3, SACK1G, CHGB,
SYCP2L, QTRT2, LZIC, WASHC2A, SLC37A2, HECW2, LRP8, NOL8, BRD1, MAGI2, DLX5, LRPPRC, E2F6, DPYSL3, DNAJB1, TSHZ3, SLC25A33, KAT7, FUS, COL17A1, LMO2, PPP4R3A, PODXL2, XPO5, CD22,
TMEM158, ATP6V0A2, ZNF354C, HNRNPA1, PRPF38A, CFAP418, ELOVL4, DKK3, CNRIP1, STAMBPL1, C17orf58, MAGEA1, NHLRC1, THADA, TBC1D30, ABCF1, BLM, LHFPL3, CNTN1, HMGN4, FERMT1, FASTKD2, RFC5, NFKB1, HNRNPR,
FLCN, CGB8, JRK, ST3GAL6, SLC20A1, LRRC57, MAT2A, RPL7L1, PTGES3, TUSC3, WDR20, NOLC1, BMAL2, RASA3, CENPN, XKR9, C14orf39, POU4F2, TRIM7, NRN1, PBX3, UCP2, TPM4, TSPYL5, RAB15,
SLFN5, ATG16L1, TRIM58, TRIM27, TMC7, ZNF518B, ZNG1E, ASB1, TTLL10, STK38L, FICD, SECISBP2, HSP90AB1, DPF3, ZNF879, TRA2B, EXOSC3, TRA2A, TTF1, SLC25A27, RABGEF1, GCLC, DHX16, SRSF2, TFCP2,
MRPS22, CCDC181, TSC1, CSTF2, OR3A2, CDYL, SEPTIN7, EPC2, TCF7L2, ISY1-RAB43, RAD18, ZNF572, MAGEA12, QRICH1, PARP8, BCAR3, IMPACT, OTUB2, POLR1G, MEAK7, WDR76, PLK3, DPF2, RBM18, LIN9,
MTAP, KCNQ5, TSLIG3B, GPR55, MED29, SRPX, FGF12, KLF13, ZNF229, TPSD1, TRAPPC13, PCDHB11, USP1, DARS1, NOP2, SUSD5, SPIN4, SRSF1, AAGAB, GJB3, ZNF16, PLEKHG4, CCDC85C, NOP58, FOSL1,
RAD21, VWDE, TWF1, AKAP10, C5orf63, XK, THUMPD1, SRBD1, KCNK6, UBR7, SLC7A8, SENP1, SDCBP, YWHAZ, SLC2A3, HNRNPH3, TPD52L2, PCM1, FLNC, UBLCP1, ARMC1, FAM25G, COIL, CPSF7, ARF3,
HMSD, MMP12, PNMA1, MED21, STS, E2F7, CCDC77, TYW2, PSMC1, DOLPP1, MUC15, ST8SIA4, ZNF90, RAP1GAP2, ELAPOR2, C6orf120, MARS1, HSP90AA1, TCEA1, FERRY3, POGLUT3, JAM2, LEO1, ATAD2, SYNCRIP,
UTP18, RAB31, STIM2, DDX5, CCDC25, FMNL3, PUS7L, VPS50, LIN28B, RFTN2, MRTO4, BTBD6, CPNE7, TNFRSF25, ECPAS, MXD1, GABRG1, SMG8, ZCCHC4, DFFA, HMGXB3, NATD1, ZDHHC23, KRT15, LSM14A,
DRC8, GNB4, ZNF549, IL31RA, USP19, NUP188, SMURF2, HOXC8, LAP3, KLC1, GNPNAT1, ZNF367, RIOK1, CORO2B, FKBP15, PSMD2, SMARCC1, ZNF146, PSME3, GPR3, E2F2, SLC25A21, EIF1AD, KBTBD2, DOK6,
ELOVL2, TRMU, NT5E, ENTREP1, CD59, GART, KCNN2, DGAT2, XRCC5, UHRF2, HSPH1, DUSP6, PLAU, HS3ST5, ZBTB9, UBQLN2, SBDS, RAB6D, EIF2B2, UNG, IFRD1, FCF1, PLAUR, MAGEA10, PHLDA1,
LSG1, MAPKAPK3, ZNF222, RRAD, ZNF280A, TDRD12, STXBP1, LSM11, WDR12, AZIN1, CD44, DNMT1, MED20, TEX10, MIDN, KRTAP11-1, SH2D1B, FAR2, PILRB, RRS1, CEP128, AGTR1, RBM14-RBM4, H2BC15, PCDHA11,
BICRAL, GPATCH4, CXCL2, HOXC13, MTIF2, SERPINB2, GABRQ, PRDM13, MOGAT2, LNX1, ACSF3, CMTR2, ZNF850, DPEP3, SH3TC2, ORC3, RBM22, NUP107, DYNC1LI1, LTA, ZKSCAN5, TAF8, WDR62, SLC5A6, ELOVL6,
WDR35, TTPA, PYDC1, FUT9, KCTD15, TARBP2, SFR1, GOLGA1, HJURP, TRAF1, ZNF76, PPWD1, SP2, ALG10B, NUDT7, RHOXF2, GTF3C5, ZNF569, LIMA1, SPRING1, TADA2A, BAG5, FOXD1, PRR11, CC2D2A,
CNNM1, ADRB2, MARK3, FOXG1, FYRD1, NLRP4, FAM167A, SLC35D2, MTO1, MYO18B, NDC80, VCP, CLMP, PRDM6, TRIM39, PCYT1A, POLE3, ESPNL, DMRTA1, CDK5RAP2, HOXB2, GAGE2A, NIPAL2, EBNA1BP2, CCNK,
ETV1, HENMT1, TMEM200A, ETNK1, SLAIN1, ALKBH1, FGD6, ZNF570, EIF5, WDR82, ZNF300, CELSR3, PM20D2, USP42, KIF5A, PDCD11, ZC4H2, UTP15, GOLGA7, TMEM209, SET, ZFAND5, FGF1, TSPAN5, OSBP2,
EFCAB11, BMP6, POGLUT1, FAM161B, SEH1L, ZFYVE1, ZNG1A, TDRD9, PSEN1, SPRYD3, MAGEA6, CSMD1, DDX11, LIAS, ETV4, ZIC5, BZW1, MAPK6, BTC, TCF7, CHAC2, CNBP, VRK1, SMIM13, OR2W3,
GPR39, RAB7A, TBP, CINP, TSBP1, TDP1, GAGE2E, ARMCX1, SNX30, LVRN, TWNK, ZNF440, COX7B2, VPS52, RBMS1, HNRNPK, WNT5B, MAP4K4, SLC10A4, ASPNAT, WNK3, LMNB1, DNAJC9, LETMD1, MEPCE,
MBD1, RBM8A, EID1, NUDT4, TEC, SYCP2, FBXW2, PPP1R15A, MAP3K7, NHSL2, UHRF1, SLC6A15, BUB3, FAM217B, COPS5, PPY, ZBTB49, CCND2, COA7, PASD1, ZNF382, G3BP1, POLR1D, MKX, ZNF26,
HSPD1, STEAP1B, CERS1, HAS2, HMX3, ODF2, ZSCAN26, NETO1, ZWINT, RIPPLY2, VTI1A, SPRED1, SEPHS2, PRSS16, ETF1, CDK2, RCC2, FAM221A, BAG2, FABP5, EFR3B, CPSF2, RHEBL1, CSRNP2, MCL1,
ZNF585B, KANSL2, MTHFD1L, MAK16, MRAP2, ULK3, MICU3, RRM2, RORB, HOXB4, RMDN1, LRRCC1, TLE2, UTP14A, PHF19, ST8SIA1, PPP1R18, WDR6, SPECC1, CHAC1, RUNX3, WDR87, MT1B, DHX35, KIAA1143,
OOEP, TP53TG3F, GPRASP2, PAPPA2, MACROH2A2, TP73, KCNN4, AKAP3, DSCC1, KCNV1, TIMELESS, HNRNPF, GRPEL2, UMPS, YEATS4, GAGE13, YRDC, H3-3B, UBE2W, PWP2, TPX2, VTI1B, RPAP3, AVL9, HOXA7,
H2BC4, TIPARP, SLC27A6, DNAJC5, DUSP11, RNF4, LANCL2, HMGA2, RAB3B, HTR1D, H2BC12, HMGN2, CSNK1A1, IARS1, UBP1, ACOX2, IL13RA2, SPDL1, IFIT2, DPH2, TOP3A, FANCG, SMG9, DGKA, RNF212,
MYO5B, TRMT44, ZIC2, MCM6, MICB, RFLNA, SH2D5, DEK, DRD5, ADAM23, PRDM8, RAD51AP1, DEPDC1, FGF5, KIF5C, TIMP2, CENPV, ANKRD27, LRRC59, SLC25A13, SMIM10L1, STK32A, TMEM33, HFE, IKZF4,
SAP130, MTBP, DNAH8, GNPDA2, MMP1, ZNF599, PXMP4, PIGW, NLRP3, TTC27, PCDHB14, TYW1, LAMA2, HS3ST3B1, GTF2A1, SNW1, UBE2V2, RDH11, DHDDS, ANKH, PITPNC1, CHST10, DDIAS, DDX24, SDAD1,
SLC6A17, ARSI, GNPDA1, HS3ST3A1, SPRY4, PIK3CG, TBX18, SH2D4A, GTF3C3, TAF4B, CCN3, TDRKH, RAB39B, TSR1, ZNF804A, AHSA1, LIN52, DGCR8, LPAR3, ZNF582, AK8, CFAP43, CYP27C1, ZBED11, AIFM2,
PLCE1, OR8G5, ZNF839, TRIM52, PSIP1, CCN2, SDHAF3, PRDM4, CLMN, ZNF100, GBX2, LTBP3, RGL2, ZNF483, VMA12, ULBP2, FSD1, FANCE, CEP15, NOP14, VIPAS39, FLII, RPP14, NOL4, PABPC1,
GINS4, ZNF488, UBE2K, DKC1, AMIGO2, TRABD2A, PEAR1, ZNF23, CYB5D1, MAP2K3, CHURC1-FNTB, SNX24, HNRNPLL, HSPA8, POLR1B, VDR, CBLN2, SQLE, C8orf33, PKIA, OPA3, DUSP7, LEF1, DLST, MAPK13,
CLSPN, PRSS12, SOX9, SALL3, RAB14, PDLIM3, SYT14, ZNF681, ADPRHL1, GPR37, SND1, SPRED3, ECD, NMNAT1, LAYN, CD83, KLHDC4, GABRA4, RAB21, INA, HAND2, ABT1, LDLR, ZNF471, CDC25A,
CS, MCM7, PPP2R5C, XPO7, NRIP3, WRNIP1, THG1L, RBPJ, GABRA3, HAUS2, ANAPC4, FAM120AOS, CCT6A, AMPH, KLF3, KIF24, UBTF, NONO, GTF3C4, LAMP3, PRIM1, GTF2IRD2B, PGM2, HORMAD1, CDV3,
AKR1E2, NBPF6, KLF14, CFAP20DC, SPATA17, TIPIN, PLPP6, SCO1, HOXB9, ZNF397, MTHFD2L, SERBP1, ALX1, M1AP, AREG, HSPA9, CYP20A1, MTHFD2, PITPNB, SRSF6, SMURF1, PKN3, ADAT2, DTNA, CDK6,
ZNF135, DHODH, CDC45, PBX2, UTP3
